Gene set: BRD-K03089783
Species: Homo sapiens
Database: Harmonizome dataset LINCS L1000 CMAP Chemical Perturbation Consensus Signatures
Set type: small molecule perturbation
Association: gene-small molecule associations by differential expression of gene following small molecule perturbation
Measurement: gene expression by L1000 assay

Increased expression (217):
MGST2, CFAP44, SFMBT1, FIG4, STX4, ZNF331, ZCCHC2, ZBTB24, SLC25A1, RBM47, PAFAH2, HLA-DMA, KIF13A, LYZ, CTPS2, NR4A3, DCLK2, ASTN1, GALC, KYNU, ALDH5A1, ELAPOR1, FCGBP, CD44, EMP2,
PKD1P1, FABP7, KLRB1, PLP2, ALOX5, SOAT1, BIRC3, DXO, ZFP2, SLC35A2, MLYCD, MOCOS, LAMA1, SIDT1, MANBA, CLN3, ITPR2, ZNF211, MCOLN3, UST, CASP9, ALDH3B2, DIO2, TNFRSF11A, ZNF419,
SCAF4, ZSCAN18, PMEL, FGF2, EGLN3, PTEN, TTLL3, PCNX2, ZNF10, ZNF83, DYNC2H1, LINC01278, NONO, ACSBG1, UBQLN2, HLA-DRB6, NLRP2, BLVRB, HLA-DPA1, PHKA1, CD83, KLF8, MCM9, CRELD2, PPFIBP2,
SETD4, PEX11A, TMEM268, NEK4, FCER1G, MYBL1, DCT, CCNJ, WARS1, UBR7, CNNM4, IL10RA, TSGA10, REPS1, LRIG1, CREB3L2, TTC21B, CPLANE1, SRD5A1, POGLUT1, RAB5B, PDK3, ALOX15B, RANBP17, CD207,
CD1E, GPATCH2, PCDHB1, EGOT, SCTR, FRMD4A, CLGN, PARP12, GRIA4, FBXL7, ITK, AACS, GSPT1, TBX3, ADCY2, TMEM8B, ZNF764, MICALL2, CCDC7, TMEM254, CARD9, RNASET2, CD86, CD1A, CCNO,
DTNA, ARNT2, TCIRG1, ERI2, KIF5C, NFKBIE, TM7SF2, CT55, PIERCE1, APLP2, LONRF3, NUPR1, HLCS, PHF10, RIBC2, IDH1, HNF4G, SCUBE2, PBX1, OCA2, TSPYL1, THAP10, LMAN2L, EPS8L1, CER1,
HMGN2, AHCYL2, TMEM255A, BTD, SLC16A6, LIMCH1, LRRC8E, TRADD, NPIPA1, ATM, ARL6IP1, CD1B, PATJ, CELSR1, BDNF, SOCS1, DNAI7, ARAP2, NETO2, CAMTA1, CCT5, SERHL2, SORCS3, COBL, NBEA,
IL7R, OGFRL1, GCNT2, GPX4, AMBN, FRAT1, ADGRB2, NR3C2, MCM5, ACACA, CLEC16A, LPCAT1, APOD, ERO1B, MAZ, SLC29A3, TNFSF13, CD55, CEMIP, ITGAM, RIPK2, KCNMB3, ZNF37BP, PARP8, TMEM97,
CD209, DRC9, SUSD5, NOVA1, BTBD18, CCL1, EPHX3, SEC63, DAP, IL2RG, ING2, PRLR, HEXA-AS1, SEMA5A, SPOCK2, PARP16, CPVL

Decreased expression (289):
RPS15, NRG1, RPS14, SHBG, CRHBP, AFM, GADD45A, SLC10A1, CPN2, C7, SLC22A7, CYP4F2, F9, BHMT2, SREK1IP1, OGDHL, MASP2, ABCA6, EMILIN1, F11, APCS, ADH1B, MYH11, C8B, HPD,
NR1I3, GLYAT, KNG1, AOC3, ESF1, PAFAH1B1, HAO1, PLG, SPP2, GUCY1B1, SLC17A9, BAAT, SLC27A5, KDM8, DPYS, FKBP14, PTH1R, TINAGL1, G6PC1, SHISAL1, SERPING1, SERPINA10, FGL1, ORM1, CFHR5,
CFHR4, FRMD4B, GCKR, C6, CCL16, HSD11B1, IDH3B, FGB, CELP, CRP, LY6G6D, NCOA3, GCGR, CYP2C9, STRN3, WNT2B, PCCA, C9, HYAL1, NOL11, CYP4A11, CES1, SERPINC1, HNF4A, SMTN,
FABP1, TNFRSF8, CYP2D7, C8A, SLC2A2, SUCLG1, ATP1B1, F2RL1, HGF, CDO1, ASPN, APOF, PTGIS, GPX2, AGXT, PDPR, TDO2, LRRC32, FGF7, AOX1, CETN3, RPS15A, FTCD, SAA3P, F12,
CFHR2, HTR2A, XPNPEP2, NPHS2, CHRDL1, ALDH8A1, TMPRSS6, TBCA, GPX7, ADH1C, SH3PXD2A, RFXAP, CYP3A4, SLC3A1, PPP1R16B, SDHB, GPSM2, CCND1, GYS2, F2, SLC22A1, ACAA2, CCDC102B, DHRS1, SNRPB2,
HCG9, PAH, RPS13, LAMB1, SULT2A1, HOXA1, ASPA, LECT2, ACSM5, APOH, NDUFS3, ALDOB, ST18, ELOVL6, ATP5PO, RPS3A, ANGPTL3, ADA, CDYL, LRP6, CYP2A6, CRYAA, HTR1F, LPA, SERPINA4,
ZCCHC24, CEACAM21, ADAMTS2, TUBA1C, VTN, BHMT, CLEC1B, MRPL12, ADH1A, ART4, HPR, NR0B2, AGGF1, F2R, SASH3, SLC35C1, MRPL11, UGT2B4, UBE2D2, SUGCT, IL16, PCP4, TTR, UPB1, PROC,
GML, PKD2L1, AKR1C4, VPS72, HTATSF1, MRPL39, SLC38A4, FLRT3, COL3A1, MSC, CSNK1G1, PREB, KCNQ1DN, PPID, KCNJ8, TMSB4Y, PEAK1, PLSCR4, OXT, RPS7, DES, ST3GAL6, ITIH1, RUVBL1, DDX1,
RASL12, ITGA1, SOX15, TM2D1, F13B, CCL19, GGH, CYP1A2, SARDH, GJC2, LRPAP1, TAF1, ATP5F1A, CALB1, SPP1, SOD3, HAND1, HAMP, NHERF4, NTAQ1, RGS3, ENC1, NOTCH1, OR2H1, ATP5F1D,
DOK5, SAA4, SLCO1B1, ALDH1B1, KRT9, CBARP, ATP5PB, IGF1, ERG, EIF2B2, MTTP, SLC13A4, TASL, CSNK1G3, GUCY1A1, LUM, TXNL4B, CALD1, MORN1, COLEC11, NDUFB6, AGT, POGLUT2, PCDHGA10, CPB2,
ST6GAL1, CCL21, TACO1, FMO3, FCAR, DMRT1, MAML3, UQCRFS1, NABP1, NR1I2, GPR45, PLS1, MGAT3, TLX2, DEFB1, DPEP1, ESRRA, UTP11, KHDRBS2, THBS2, KIF26B, MLXIPL, APOC3, CCT7, MPPED1,
ATP10B, ACTR10, ATP5PF, ARID3A, CPN1, MBL2, MRPS7, ALG5, PRMT2IP, HOXC5, PON1, MCC, MYCN, MKKS
